KLF9_Deficiency_GDS2703_647_mouse_Jejuna - intestine
Mus musculus (genes given as human orthologs), Harmonizome dataset GEO Signatures of Differentially Expressed Genes for Gene Perturbations

Study: GDS2703
Link: http://www.ncbi.nlm.nih.gov/geo/query/acc.cgi?acc=GDS2703
Set type: gene perturbation
Association: gene-gene associations by differential expression of gene A following perturbation of gene B
Measurement: gene expression by microarray

Increased expression (223):
AAR2, ACD, ADAM2, ADAM7, ADIPOQ, ADSL, ANAPC16, APH1A, APOA2, ARMC1, ASZ1, ATF6B, AVPI1, B3GALT2, BBOX1, BDKRB2, BRD8, C1QA, C5AR1, C8A, CAAP1, CACNG3, CALB2, CAT, CBLN3,
CBR3, CD40LG, CD74, CDC27, CDC42SE1, CDC45, CEBPB, CENPC, CES1, CFAP184, CHCHD7, CHST11, CHST6, CHTF18, CLEC4C, CLPS, CPB1, CRY2, CRYGA, CST11, CSTF3, CTNNA2, CYP4A11, DBP, DND1,
DRC1, E2F3, ECPAS, EIF3I, EIF4H, EIPR1, ELOVL6, EN2, EPPK1, EPS8L2, F2RL3, FAM227B, FAM32A, FEZF2, FGD2, FMNL3, FXYD6, GBF1, GDAP1L1, GIT2, GMEB1, GNG3, GPRC5C, GRIA3, H1-0,
HHEX, HLX, HOXD11, IFIT2, IFNGR2, IL18R1, IMPA1, INTS3, JAGN1, KCNJ11, KLF15, KLF2, KLHDC3, KRTDAP, LARP7, LCMT1, LHX2, LIPF, LPP, MALL, MCM9, ME1, METTL27, MGAT1, MGST2,
MINK1, MLXIP, MMP15, MNAT1, MND1, MRPL52, MRTO4, MSLN, MSRA, MTG2, MYO7B, NECAB3, NEUROD6, NPR1, NSMCE4A, NUFIP1, OCIAD1, OR5D16, OSBPL5, OTOA, P2RX5, PAK2, PCDHB11, PCDHB8, PCSK1N,
PDLIM4, PELO, PEX12, PICALM, PIK3C3, PLGRKT, PLK3, PLPBP, PLPPR2, PMPCA, PPARG, PPIC, PRELID1, PRX, PSMD11, QPCT, RAB6B, RAB9A, RAD52, RALBP1, RAMP3, RANBP17, RAP1GAP, RASGRF2, RASGRP4,
RASL10A, RBM18, RBP1, RCAN1, RCAN3, REXO2, RGL3, RHBDL1, RNF181, RPL3, RRAGC, RRP12, S100G, SDHA, SDHAF1, SEC14L4, SEMA3F, SEMA6B, SERAC1, SERF2, SERPIND1, SGCA, SLC19A1, SLC26A1, SLC2A2,
SLC32A1, SLIT3, SLTM, SMTNL1, SPATA19, SPHK2, SPOCK3, SREBF2, ST6GALNAC1, STARD10, STRC, SUCNR1, SUSD4, TACSTD2, TCF4, TESK2, THAP4, THPO, THSD1, TLL1, TLX1, TMEM229B, TMPRSS11D, TNFSF10, TPK1,
TRIO, TRPC6, TRPM8, TUBB3, TYR, UBA5, UBAC2, UBE2D4, UBP1, UCK1, UGDH, UNC13A, UPB1, USP25, VPREB1, VPS11, XRCC1, ZNF219, ZNF474, ZNF593, ZNF773, ZNFX1, ZPBP

Decreased expression (255):
SOSTDC1, RPS17, ARPC1A, MET, FARP2, SMAD7, ANTKMT, MYMK, ADAM18, AMY2A, HAVCR2, CSMD1, NOS2, SMC1A, TLE2, BHMT2, PCDH15, PKHD1, HLA-DOB, TFF2, SLC10A6, OC90, VIT, ANGPTL3, TVP23A,
CYYR1, CATSPER2, TRAM1L1, ATG5, NKX2-1, MYL10, PRPH2, TBATA, SPG11, STC1, ABCA4, NRSN1, CELA2A, NEUROG2, FEZ1, ARHGAP29, RPRD1A, PUDP, SSR2, RASSF7, NPTX1, SIX6, CAMLG, SLC15A5, CPEB1,
KCTD9, TMCC2, AVL9, ZBTB7C, TRAT1, MAFG, PTGFRN, NKX3-1, PSMD5, FGF21, SHC3, CDK18, MRPL39, STX7, DEPDC7, FUT9, MTBP, CLEC4F, PPP1R12C, CENPF, MKRN3, TREML1, TMEM54, RBM42, PPP2R2B,
STX19, EPM2AIP1, BHLHE23, ENSA, FPR1, PDE1C, PLA2G2E, FUT7, KRT25, CDS2, P4HA2, GJD2, ACVRL1, UTS2, CAMK4, METTL23, KRT17, ERBB4, CNNM1, RPA3, CDC73, PACRG, EYA3, CPEB3, ABCC8,
DNAJB7, CXCL6, CHD4, GPD2, AXL, ACKR2, KCNA7, CUX2, ENTR1, EPB41L4A, EDRF1, CCNB3, OLR1, POLR3H, VSIG2, PIK3C2G, METRNL, SCN10A, TREM1, SLIRP, TNFAIP2, HHIP, PLEKHG6, PARP1, DNAJB9,
DNAAF11, PEX5L, SUGP1, MNS1, KLHL10, ASXL1, CD38, STAB2, IL11, UBE2E1, IL5, CAMSAP1, PHKG2, GIMAP1-GIMAP5, MCF2, PDX1, KIF18A, PLA2G5, KCNE2, MBL2, CABP7, RO60, CD2, ZIC5, COA5,
MDFI, ATXN7L3B, AKAP1, ASCL1, TPRKB, RPSA, TMBIM6, ASL, UQCRFS1, B3GNT8, CCNJ, RAX, SIX1, DENR, DCN, NSD1, PCYOX1, ICMT, TIFA, AXIN2, SEC22B, PBX4, USP27X, TM9SF1, PPP4C,
RFWD3, DXO, MOXD1, UGT2A3, ELP4, SPAG7, MIPOL1, ATP2C2, YLPM1, AKR1C4, LY6G6D, TAF11, TG, ENTPD6, AMMECR1, SERPINB6, NEU3, OLFM3, FIBIN, DMRT2, NRROS, ALAS2, STXBP3, LAT2, TUT7,
CCNA2, CYP26A1, MAG, LRG1, PRPF38B, GNB1L, ZNF146, PARP8, PGK2, STAP1, ASB10, PTGDR2, POMT1, NUCB1, GDPD3, SPIN4, CYP4A22, KRT83, COLEC12, TDRP, ATMIN, LSR, PI15, FABP7, KRTAP3-3,
MSC, ESR2, ZFAND6, ANKRD46, ZC3H8, PRSS42P, OR10A4, SAA1, LIG3, BRCA1, HCLS1, GTF2H4, NUDT22, TESMIN, HES5, WIF1, CCR10, GOSR2, AKAP8, KCTD4, RAB33A, CCR9, B3GALT5, BATF, BTBD10,
PCDHA12, ACOT11, DDHD2, PRL, ITPRID2
